NELFE
Homo sapiens, Harmonizome dataset LINCS L1000 CMAP CRISPR Knockout Consensus Signatures

negative elongation factor complex member E. The protein encoded by this gene is part of a complex termed negative elongation factor (NELF) which represses RNA polymerase II transcript elongation. This protein bears similarity to nuclear RNA-binding proteins; however, it has not been demonstrated that this protein binds RNA. The protein contains a tract of alternating basic and acidic residues, largely arginine (R) and aspartic acid (D). The gene localizes to the major histocompatibility complex (MHC) class III region on chromosome 6. [provided by RefSeq, Jul 2008] (NCBI Entrez Gene Database, 7936)

Link: https://ncbi.nlm.nih.gov/gene/7936
Set type: gene perturbation
Association: gene-gene associations by differential expression of gene A following perturbation of gene B
Measurement: gene expression by L1000 assay

Increased expression (249):
CSTA, IFI27, MT1X, MT1G, FABP4, MT1F, DEFB1, CA2, MT1H, MT2A, MT1E, S100A9, KRT5, MT1HL1, S100A7, ATF3, SPRR3, MVP, HSPA2, ADIRF, HSPA1A, DKK1, CLU, SPRR2B, PERP,
GJA1, CHAC1, TM4SF1, CDKN1A, STC2, ISG20, FABP5, CXCL8, INHBB, SPRR1A, SERPINB2, G0S2, GPR137B, CA12, TUBB2A, RND3, KRT23, FXYD3, POLDIP2, BAMBI, MME, SERPINB1, JPT1, PRSS23, GSTP1,
IFIT3, CNOT4, AREG, RHCG, ECM1, SAT1, MYOF, KRT17, SULT1C2, CALML3, CD36, SGK1, SPRR1B, PRAME, ANXA2P2, KRT14, BIK, LOXL1, DSP, KRT6A, GADD45A, WIF1, ADM, PLTP, GSTM3,
CYB5R1, KRT13, CFD, MAGEA3, ATP6V1D, EZR, TRIM29, FHL2, CXCL14, OXTR, NT5E, DUSP5, DRC9, ATOX1, MYBPC1, COL5A2, RRAGD, COL15A1, MAFF, LY6D, SERPINB3, AHNAK2, F2RL1, MDK, ISG15,
PI3, BUD31, SDC4, IFI6, KLK10, KRT6B, RAB11FIP1, TSPAN3, IL1B, HSPB1, IL1RN, SFN, PMAIP1, NUPR1, PPP1R15A, CLTB, SLPI, IER5, COMT, PCOLCE, EMP1, MT1M, SH3GLB1, CAV2, CSRP2,
MITF, PPL, S100A2, SST, MRPL18, FTH1, S100A8, ZEB2, DSG3, COQ10B, CXCL13, CRCT1, HSPB8, ATP6V1H, CFH, TACSTD2, IFT25, SPINK5, OLFML3, TNNT1, S100A14, SCAND1, RAB9A, RALB, DDIT3,
FADS3, IL1R2, HMOX1, MYO1C, ALDOA, COX7A1, LY96, TUFT1, LASP1, EFEMP1, GRAMD2B, BIRC3, CXCL2, SERPINB4, GPNMB, CHST15, BDNF, MICB, AK4, KRT8, CTSH, CTTN, NDUFB5, C14orf132, AKAP12,
CNTN1, NPAS2, MIR22HG, LOXL2, ALDH7A1, CITED2, CD248, KRT16, STAT3, MX1, COL5A1, SCGB2A1, HTATIP2, KLK11, GRN, TBC1D8, ZMAT3, BLVRB, KLK8, MAGEA1, GM2A, SERPINE1, MYO1B, EGFL6, CRNN,
DCN, PDCD10, TSPO, GSN, JUNB, TCTA, BCL2A1, MGLL, THBD, ANXA1, RHOF, CTSG, TGM1, PAPSS2, RPS27L, STX7, BTG3, TNFSF10, NEU1, SRPX, AMOTL2, DNAJB2, DAXX, HOXB7, ANXA2,
RRAD, CD55, ATP6V0B, FMO1, ASS1, DDT, DUSP11, TP53I3, TAX1BP3, EIF2S3, IRF7, SLC7A11, SPATS2L, MMP19, DIO2, COX7B, TSC22D3, SUPV3L1, COX5B, SCPEP1, TWF2, SAR1B, DHRS9, GREM1

Decreased expression (250):
SORL1, NUCKS1, RAD23B, LGR5, PAK1, HMGB1, GNAS, LMO3, FAM120A, MAP7, ATP8A1, LIMCH1, DACH1, SPRED2, FUS, PCP4, DHFR, RAD21, SFTPB, HNRNPA3, SFTPA2, SLC37A4, ZBTB18, ZNF22, DDR2,
DEGS1, PLN, HLA-DQA1, SNX7, INSIG1, CCDC47, FBXW2, ARID1A, SIRT3, CASP10, BCLAF1, IARS2, AUTS2, SYPL1, NBPF10, PDIA3, PTCH1, RCBTB2, KIF20A, TBL1X, KCND3, SRRM2, PCSK1, CSGALNACT1, PRUNE2,
NKX2-1, RXRA, CD1E, MYH11, FASN, LPAR6, CIT, FAM13A, SLIT2, PSIP1, HNRNPA2B1, ANP32E, CACNA2D2, NDNF, PON3, OLFM4, TAF15, ZNF274, ANKRD10, INPP5A, KLHL23, SUB1, CD320, DAPK1, SPOCK2,
LBR, RPS4Y1, FOXM1, MYO5C, MTARC1, SRPRA, MAP3K5, ANP32A, ASCL1, NR2F1, ADAM22, IPO5, IPO9, SRSF7, TARDBP, CYP2B6, PTP4A2, XPO7, NAV2, TBCD, OTULINL, PRPF19, TIMP3, GLUL, NRGN,
ZDHHC6, HGSNAT, RAPSN, TOMM20, CYP39A1, NDC80, ARHGDIB, PPP1CB, RGS5, CDC14B, NSD2, GPM6A, HNRNPH3, SPTSSA, SCG5, PSD3, PAFAH1B1, GANAB, ENC1, BTN3A2, SPARC, RMND5A, RERE, DPYD, H2AZ2,
LMNB1, CROCCP2, SNX1, PHF1, SRP9, ANP32B, ACAT2, FEN1, TARP, PDE10A, FXYD6, TRIM14, NELL2, CDC42EP3, IL27RA, ANXA6, RRAGA, NAP1L2, RPS6KC1, NVL, KIF5B, CUX2, MGP, PTPRD, PBK,
COL4A3, MAN1C1, GNA11, SEPTIN9, HNRNPK, RNPS1, CCNA2, MPHOSPH9, PBX3, THAP12, PLK1, COPS7A, PSRC1, USP14, PRKDC, C7, NFIB, PAXIP1, EPAS1, IFT74, TMT1A, AKR1B1, CBX5, CTSK, SRRM1,
CNTNAP2, SMAD7, SETD6, FABP7, RNF144A, MLLT3, ATAD2, GRIA2, SLC35E2B, NCAM1, ICMT, AMD1, HNRNPR, YKT6, GNAQ, ANGEL2, TOP2A, MEX3D, BAHCC1, HIP1, PDE3B, CCNI, CNPY3, NAA15, RBPJ,
ADGRF5, RAP2A, MAZ, HMGB2, ARHGEF9, PAN2, IQGAP2, SLCO1B3, BRD2, ADAM23, EML3, PRRC2A, NANOG, TIA1, WDR6, CDS1, DDAH1, LGR4, TMEM158, PNMA8A, HYOU1, INPP4A, IGFBP5, MDC1, LIPG,
LMNB2, SRSF6, DKFZP586I1420, KIF11, GATAD2A, UGT2B17, KLHDC3, NPM3, GSE1, SUCLG2, CDC25B, SOX11, CDCA3, EIF3E, RFC3, ADISSP, BCL2, HIRA, UGP2, B4GALT6, KCTD12, EML4, IL13RA2, AGAP1, ANKH
